# CRCGN013_HEPG2_24H:I11

Organism: Homo sapiens
Source: Harmonizome dataset Carcinogenome Chemical Perturbation Carcinogenicity Signatures
Set type: small molecule perturbation
Association: gene-small molecule perturbation associations by differential expression of gene following small molecule perturbation
Measurement: gene expression by L1000 assay

3-nitropropanoic acid 1.36 um perturbation at 24 h in HEPG2 (Carcinogenome)

Increased expression (25):
- DYRK3 (dual specificity tyrosine phosphorylation regulated kinase 3)
- ADAT1 (adenosine deaminase tRNA specific 1)
- ABCC5 (ATP binding cassette subfamily C member 5)
- NOTCH1 (notch receptor 1)
- ADRB2 (adrenoceptor beta 2)
- CHN1 (chimerin 1)
- CCNA1 (cyclin A1)
- JADE2 (jade family PHD finger 2)
- TREM1 (triggering receptor expressed on myeloid cells 1)
- RFNG (RFNG O-fucosylpeptide 3-beta-N-acetylglucosaminyltransferase)
- SNAP25 (synaptosome associated protein 25)
- CIAO3 (cytosolic iron-sulfur assembly component 3)
- UBQLN2 (ubiquilin 2)
- MAPKAPK5 (MAPK activated protein kinase 5)
- DYNLT3 (dynein light chain Tctex-type 3)
- RAB11FIP1 (RAB11 family interacting protein 1)
- CRTAP (cartilage associated protein)
- P4HTM (prolyl 4-hydroxylase, transmembrane)
- EAPP (E2F associated phosphoprotein)
- BZW2 (basic leucine zipper and W2 domains 2)
- RFC5 (replication factor C subunit 5)
- EVL (Enah/Vasp-like)
- SMIM40 (small integral membrane protein 40)
- BAX (BCL2 associated X, apoptosis regulator)
- PLSCR3 (phospholipid scramblase 3)

Decreased expression (28):
- OXA1L (OXA1L mitochondrial inner membrane insertase)
- ACOT9 (acyl-CoA thioesterase 9)
- PCNA (proliferating cell nuclear antigen)
- PKIG (cAMP-dependent protein kinase inhibitor gamma)
- BLCAP (BLCAP apoptosis inducing factor)
- GOLT1B (golgi transport 1B)
- MVP (major vault protein)
- GTPBP8 (GTP binding protein 8)
- LDHD (lactate dehydrogenase D)
- TUBB6 (tubulin beta 6 class V)
- NT5DC2 (5'-nucleotidase domain containing 2)
- HEATR1 (HEAT repeat containing 1)
- SLC35F2 (solute carrier family 35 member F2)
- AZGP1 (alpha-2-glycoprotein 1, zinc-binding)
- NRIP1 (nuclear receptor interacting protein 1)
- ABCF1 (ATP binding cassette subfamily F member 1)
- RGS2 (regulator of G protein signaling 2)
- RYR1 (ryanodine receptor 1)
- COG7 (component of oligomeric golgi complex 7)
- MAP4K4 (mitogen-activated protein kinase kinase kinase kinase 4)
- MAP7 (microtubule associated protein 7)
- EIF5 (eukaryotic translation initiation factor 5)
- STAT1 (signal transducer and activator of transcription 1)
- HMGCS1 (3-hydroxy-3-methylglutaryl-CoA synthase 1)
- CHST1 (carbohydrate sulfotransferase 1)
- FOCAD (focadhesin)
- MYL1 (myosin light chain 1)
- MYH8 (myosin heavy chain 8)
